Set: 18β-Glycyrrhetinic acid_SK-MEL-2
Species: Homo sapiens
Database: Harmonizome dataset Tahoe Therapeutics Tahoe 100M Perturbation Atlas
Description: 18β-Glycyrrhetinic acid perturbation in SK-MEL-2 cell line (Tahoe Therapeutics)
Set type: drug perturbation
Association: gene-drug perturbation associations by differential expression of gene following drug perturbation
Measurement: gene expression by RNA-seq

Increased expression (100):
HSP90AA1, SERPINA3, NLGN1, B2M, NRG3, IGFBP3, RPS3, RAD51B, AKAP12, LSAMP, IFI6, SPARC, RPS6, ANGPTL4, CBX3, RPS12, SFTPA2, ENO2, HLA-A, IFI44L, MT2A, PITPNC1, CHST11, RPL37A, CDK6,
FTL, EIF2AK2, MAML3, DST, TMSB10, NAP1L1, MSN, RPL35A, CYB5R3, RPL11, PHLDA1, TAGLN2, SP100, SOX10, VEGFA, RNF213, RPL31, RPS14, IFITM3, CALM1, RPL27, TPI1, RPS19, RPL36, RPL23,
PSMA7, CFAP20DC, POTEF, JMJD1C, PPFIBP1, MAGI2, HLA-B, IFI16, ZC3HAV1, LDHA, S100A9, FHIT, IFIT3, ASPH, YWHAB, CADM1, LEF1, FGGY, RPS4X, PRRC2C, PRAME, AGAP1, RBMS3, PA2G4, SON,
RPL9, CNKSR3, PHF14, LIMS1, KTN1, PTMA, ARHGAP5, ARPC1B, ZNF462, NRP2, RPS17, PTK2, LRMDA, PHF21A, DPY19L1, LGALS3BP, HMGA1, RPL37, RPLP2, HNRNPH1, GRID2, ISG15, FOXP1, MDGA2, MBNL1

Decreased expression (100):
- HSPA5 (heat shock protein family A (Hsp70) member 5)
- HSP90B1 (heat shock protein 90 beta family member 1)
- UBC (ubiquitin C)
- CANX (calnexin)
- FMN1 (formin 1)
- CXCL8 (C-X-C motif chemokine ligand 8)
- PPFIA1 (PPFI scaffold protein A1)
- TXNRD1 (thioredoxin reductase 1)
- ANKRD1 (ankyrin repeat domain 1)
- GAPDH (glyceraldehyde-3-phosphate dehydrogenase)
- PABPC1 (poly(A) binding protein cytoplasmic 1)
- SQSTM1 (sequestosome 1)
- EEF2 (eukaryotic translation elongation factor 2)
- ARL6IP1 (ARL6 interacting reticulophagy regulator 1)
- ABL2 (ABL proto-oncogene 2, non-receptor tyrosine kinase)
- GOLGA4 (golgin A4)
- NPM1 (nucleophosmin 1)
- ELL2 (elongation factor for RNA polymerase II 2)
- IL1RAPL1 (interleukin 1 receptor accessory protein like 1)
- KDM3A (lysine demethylase 3A)
- GNAI3 (G protein subunit alpha i3)
- SPAG9 (sperm associated antigen 9)
- CALU (calumenin)
- ACTG1 (actin gamma 1)
- NEDD4L (NEDD4 like E3 ubiquitin protein ligase)
- MAP4 (microtubule associated protein 4)
- CTNNA1 (catenin alpha 1)
- ZFAND3 (zinc finger AN1-type containing 3)
- TM4SF1 (transmembrane 4 L six family member 1)
- ICAM1 (intercellular adhesion molecule 1)
- OXSR1 (oxidative stress responsive kinase 1)
- DYNC1H1 (dynein cytoplasmic 1 heavy chain 1)
- EMP1 (epithelial membrane protein 1)
- EP300 (EP300 lysine acetyltransferase)
- ANLN (anillin, actin binding protein)
- MYH9 (myosin heavy chain 9)
- NAV2 (neuron navigator 2)
- SREBF2 (sterol regulatory element binding transcription factor 2)
- CALR (calreticulin)
- LOC112694756 (uncharaterized LOC112694756)
- HSP90AB1 (heat shock protein 90 alpha family class B member 1)
- PDIA3 (protein disulfide isomerase family A member 3)
- CAMTA1 (calmodulin binding transcription activator 1)
- RB1CC1 (RB1 inducible coiled-coil 1)
- EIF4A2 (eukaryotic translation initiation factor 4A2)
- SENP5 (SUMO specific peptidase 5)
- HSPA9 (heat shock protein family A (Hsp70) member 9)
- AFF4 (ALF transcription elongation factor 4)
- XRCC6 (X-ray repair cross complementing 6)
- VIM (vimentin)
- HDLBP (high density lipoprotein binding protein)
- PTTG1IP (PTTG1 interacting protein)
- RPS27A (ribosomal protein S27a)
- TPM3 (tropomyosin 3)
- WAC (WW domain containing adaptor with coiled-coil)
- SLC25A36 (solute carrier family 25 member 36)
- OGA (O-GlcNAcase)
- STK10 (serine/threonine kinase 10)
- TCF20 (transcription factor 20)
- MARK3 (microtubule affinity regulating kinase 3)
- RAB7A (RAB7A, member RAS oncogene family)
- RAD21 (RAD21 cohesin complex component)
- ERBIN (erbb2 interacting protein)
- PUM2 (pumilio RNA binding family member 2)
- MAP1LC3B (microtubule associated protein 1 light chain 3 beta)
- AHNAK (AHNAK nucleoprotein)
- AKT3 (AKT serine/threonine kinase 3)
- CLINT1 (clathrin interactor 1)
- RBM39 (RNA binding motif protein 39)
- DLG1 (discs large MAGUK scaffold protein 1)
- ANXA2 (annexin A2)
- IFRD1 (interferon related developmental regulator 1)
- IQGAP1 (IQ motif containing GTPase activating protein 1)
- PJA2 (praja ring finger ubiquitin ligase 2)
- COG5 (component of oligomeric golgi complex 5)
- STK4 (serine/threonine kinase 4)
- GOLGB1 (golgin B1)
- FAM13B (family with sequence similarity 13 member B)
- LAMP2 (lysosome associated membrane protein 2)
- SLC16A1 (solute carrier family 16 member 1)
- ERC2 (ELKS/RAB6-interacting/CAST family member 2)
- GARS1 (glycyl-tRNA synthetase 1)
- RHOA (ras homolog family member A)
- FLNA (filamin A)
- NF1 (neurofibromin 1)
- FBXL2 (F-box and leucine rich repeat protein 2)
- TPTEP2-CSNK1E (TPTEP2-CSNK1E readthrough)
- CLIC4 (CLIC family member 4)
- RASAL2 (RAS protein activator like 2)
- ADAM17 (ADAM metallopeptidase domain 17)
- FOXJ3 (forkhead box J3)
- DENND4A (DENN domain containing 4A)
- ACBD3 (acyl-CoA binding domain containing 3)
- TFG (trafficking from ER to golgi regulator)
- CD44 (CD44 molecule (IN blood group))
- RPL4 (ribosomal protein L4)
- UBR5 (ubiquitin protein ligase E3 component n-recognin 5)
- VMP1 (vacuole membrane protein 1)
- PRELID2 (PRELI domain containing 2)
- RLF (RLF zinc finger)
